Organism: Homo sapiens
Source: Enrichr library LINCS L1000 Chem Pert
Set type: genes differentially expressed after treatment with a drug or compound
Resource: https://clue.io/

Up-regulated or higher (35):
- TMEM258 (transmembrane protein 258)
- ELAVL1 (ELAV like RNA binding protein 1)
- CEP97 (centrosomal protein 97)
- PTK2B (protein tyrosine kinase 2 beta)
- LYRM1 (LYR motif containing 1)
- SYNGR3 (synaptogyrin 3)
- DCAF17 (DDB1 and CUL4 associated factor 17)
- PHGDH (phosphoglycerate dehydrogenase)
- AICDA (activation induced cytidine deaminase)
- DICER1 (dicer 1, ribonuclease III)
- APOE (apolipoprotein E)
- GMPPA (GDP-mannose pyrophosphorylase A)
- PROS1 (protein S)
- CGGBP1 (CGG triplet repeat binding protein 1)
- ZNF586 (zinc finger protein 586)
- IGHM (immunoglobulin heavy constant mu)
- EXT1 (exostosin glycosyltransferase 1)
- CASP1 (caspase 1)
- CCR3 (C-C motif chemokine receptor 3)
- TWF2 (twinfilin actin binding protein 2)
- ARHGAP12 (Rho GTPase activating protein 12)
- LOXL1 (lysyl oxidase like 1)
- ERGIC3 (ERGIC and golgi 3)
- SH3BP5 (SH3 domain binding protein 5)
- NPFFR1 (neuropeptide FF receptor 1)
- POLD4 (DNA polymerase delta 4, accessory subunit)
- ERAP1 (endoplasmic reticulum aminopeptidase 1)
- APOB (apolipoprotein B)
- ACSL5 (acyl-CoA synthetase long chain family member 5)
- BNC2 (basonuclin zinc finger protein 2)
- ALDOB (aldolase, fructose-bisphosphate B)
- MBNL2 (muscleblind like splicing regulator 2)
- TFDP1 (transcription factor Dp-1)
- SMC1A (structural maintenance of chromosomes 1A)
- DMAC2L (distal membrane arm assembly component 2 like)

Down-regulated or lower (22):
- APMAP (adipocyte plasma membrane associated protein)
- ARPP19 (cAMP regulated phosphoprotein 19)
- AURKA (aurora kinase A)
- C14orf93 (chromosome 14 open reading frame 93)
- CCNC (cyclin C)
- CD163 (CD163 molecule)
- CDC14B (cell division cycle 14B)
- CRB1 (crumbs cell polarity complex component 1)
- DSN1 (DSN1 component of MIS12 kinetochore complex)
- ENPP1 (ectonucleotide pyrophosphatase/phosphodiesterase 1)
- FGA (fibrinogen alpha chain)
- HLA-DRA (major histocompatibility complex, class II, DR alpha)
- LOX (lysyl oxidase)
- MTCL1 (microtubule crosslinking factor 1)
- NOS3 (nitric oxide synthase 3)
- OTOF (otoferlin)
- QTGAL (queuosine-tRNA galactosyltransferase)
- RECK (reversion inducing cysteine rich protein with kazal motifs)
- SPAG7 (sperm associated antigen 7)
- TMCO1 (transmembrane and coiled-coil domains 1)
- TMEM230 (transmembrane protein 230)
- TP53BP1 (tumor protein p53 binding protein 1)

Gene list: CPC006 HT29 6H-l-sulforophane-10.0
